Organism: Homo sapiens
Source: Harmonizome dataset Tahoe Therapeutics Tahoe 100M Perturbation Atlas
Set type: drug perturbation
Association: gene-drug perturbation associations by differential expression of gene following drug perturbation
Measurement: gene expression by RNA-seq

Increased expression (100):
- HIF1A (hypoxia inducible factor 1 subunit alpha)
- FNDC3B (fibronectin type III domain containing 3B)
- EEF1G (eukaryotic translation elongation factor 1 gamma)
- CD109 (CD109 molecule)
- HSP90AA1 (heat shock protein 90 alpha family class A member 1)
- OSMR (oncostatin M receptor)
- FLNA (filamin A)
- NRP1 (neuropilin 1)
- NRIP1 (nuclear receptor interacting protein 1)
- PRRC2C (proline rich coiled-coil 2C)
- ANKRD28 (ankyrin repeat domain 28)
- SMAD3 (SMAD family member 3)
- TMEM156 (transmembrane protein 156)
- CAB39 (calcium binding protein 39)
- NPAS2 (neuronal PAS domain protein 2)
- GPCPD1 (glycerophosphocholine phosphodiesterase 1)
- RICTOR (RPTOR independent companion of MTOR complex 2)
- DOCK5 (dedicator of cytokinesis 5)
- CRIM1 (cysteine rich transmembrane BMP regulator 1)
- RTN4 (reticulon 4)
- SMYD3 (SET and MYND domain containing 3)
- FAT1 (FAT atypical cadherin 1)
- ITGB5 (integrin subunit beta 5)
- TFPI (tissue factor pathway inhibitor)
- ABCA1 (ATP binding cassette subfamily A member 1)
- SPRED2 (sprouty related EVH1 domain containing 2)
- BNIP3 (BCL2 interacting protein 3)
- EPS8 (EGFR pathway substrate 8, signaling adaptor)
- MAP3K9 (mitogen-activated protein kinase kinase kinase 9)
- PABPC1 (poly(A) binding protein cytoplasmic 1)
- CCNL1 (cyclin L1)
- ACTR3 (actin related protein 3)
- SPRED1 (sprouty related EVH1 domain containing 1)
- ANKRD17 (ankyrin repeat domain 17)
- GPRC5A (G protein-coupled receptor class C group 5 member A)
- PHLDA1 (pleckstrin homology like domain family A member 1)
- PELO (pelota mRNA surveillance and ribosome rescue factor)
- CD44 (CD44 molecule (IN blood group))
- PITPNC1 (phosphatidylinositol transfer protein cytoplasmic 1)
- MYH9 (myosin heavy chain 9)
- SLC38A2 (solute carrier family 38 member 2)
- MEF2D (myocyte enhancer factor 2D)
- PTPN12 (protein tyrosine phosphatase non-receptor type 12)
- EEF2 (eukaryotic translation elongation factor 2)
- ETNK1 (ethanolamine kinase 1)
- DCBLD2 (discoidin, CUB and LCCL domain containing 2)
- RUNX1 (RUNX family transcription factor 1)
- P4HB (prolyl 4-hydroxylase subunit beta)
- NPC1 (NPC intracellular cholesterol transporter 1)
- WAC (WW domain containing adaptor with coiled-coil)
- FOSL2 (FOS like 2, AP-1 transcription factor subunit)
- PKM (pyruvate kinase M1/2)
- MCTP2 (multiple C2 and transmembrane domain containing 2)
- TENT2 (terminal nucleotidyltransferase 2)
- SLC2A1 (solute carrier family 2 member 1)
- GALNT2 (polypeptide N-acetylgalactosaminyltransferase 2)
- CNOT1 (CCR4-NOT transcription complex subunit 1)
- SVIL (supervillin)
- OGA (O-GlcNAcase)
- WWTR1 (WW domain containing transcription regulator 1)
- USP22 (ubiquitin specific peptidase 22)
- ATP2B4 (ATPase plasma membrane Ca2+ transporting 4)
- RB1CC1 (RB1 inducible coiled-coil 1)
- EGFR (epidermal growth factor receptor)
- CD55 (CD55 molecule (Cromer blood group))
- CPEB4 (cytoplasmic polyadenylation element binding protein 4)
- LRP5 (LDL receptor related protein 5)
- PRPF8 (pre-mRNA processing factor 8)
- CUL3 (cullin 3)
- NR3C1 (nuclear receptor subfamily 3 group C member 1)
- ITGA3 (integrin subunit alpha 3)
- WDR26 (WD repeat domain 26)
- ARHGEF12 (Rho guanine nucleotide exchange factor 12)
- SMURF1 (SMAD specific E3 ubiquitin protein ligase 1)
- APLP2 (amyloid beta precursor like protein 2)
- RAB3GAP2 (RAB3 GTPase activating non-catalytic protein subunit 2)
- UBE2K (ubiquitin conjugating enzyme E2 K)
- CEP95 (centrosomal protein 95)
- SMOX (spermine oxidase)
- ABCA5 (ATP binding cassette subfamily A member 5)
- IL6ST (interleukin 6 cytokine family signal transducer)
- NUFIP2 (nuclear FMR1 interacting protein 2)
- PSME4 (proteasome activator subunit 4)
- RBM25 (RNA binding motif protein 25)
- SF1 (splicing factor 1)
- TGM2 (transglutaminase 2)
- ZFR (zinc finger RNA binding protein)
- ARRDC3 (arrestin domain containing 3)
- SREK1 (splicing regulatory glutamic acid and lysine rich protein 1)
- MNAT1 (MNAT1 component of CDK activating kinase)
- ATP13A3 (ATPase 13A3)
- PTPN14 (protein tyrosine phosphatase non-receptor type 14)
- SPATS2L (spermatogenesis associated serine rich 2 like)
- TGFBI (transforming growth factor beta induced)
- SLC6A6 (solute carrier family 6 member 6)
- ERBIN (erbb2 interacting protein)
- PTBP2 (polypyrimidine tract binding protein 2)
- FRYL (FRY like transcription coactivator)
- UBE2H (ubiquitin conjugating enzyme E2 H)
- TGFBR2 (transforming growth factor beta receptor 2)

Decreased expression (100):
- NRG1 (neuregulin 1)
- PTGS2 (prostaglandin-endoperoxide synthase 2)
- CYP1B1 (cytochrome P450 family 1 subfamily B member 1)
- FN1 (fibronectin 1)
- PTMA (prothymosin alpha)
- TMSB10 (thymosin beta 10)
- SQSTM1 (sequestosome 1)
- HSP90B1 (heat shock protein 90 beta family member 1)
- HMGA2 (high mobility group AT-hook 2)
- CANX (calnexin)
- HSPA5 (heat shock protein family A (Hsp70) member 5)
- FTL (ferritin light chain)
- CXCL8 (C-X-C motif chemokine ligand 8)
- TMSB4X (thymosin beta 4 X-linked)
- RAI14 (retinoic acid induced 14)
- VCL (vinculin)
- GAPDH (glyceraldehyde-3-phosphate dehydrogenase)
- PLIN2 (perilipin 2)
- ZFP36L1 (ZFP36 like 1 zinc finger CCCH-type)
- S100A6 (S100 calcium binding protein A6)
- SYT1 (synaptotagmin 1)
- IFI27 (interferon alpha inducible protein 27)
- INTS6 (integrator complex subunit 6)
- VIM (vimentin)
- HLA-B (major histocompatibility complex, class I, B)
- NDRG1 (N-myc downstream regulated 1)
- HILPDA (hypoxia inducible lipid droplet associated)
- AEBP2 (AE binding protein 2)
- P4HA1 (prolyl 4-hydroxylase subunit alpha 1)
- ZSWIM6 (zinc finger SWIM-type containing 6)
- ATP1B1 (ATPase Na+/K+ transporting subunit beta 1)
- ASPH (aspartate beta-hydroxylase)
- B2M (beta-2-microglobulin)
- LOC102724023 (glutamine amidotransferase class 1 domain containing 3B)
- LMNA (lamin A/C)
- ENO1 (enolase 1)
- TFPI2 (tissue factor pathway inhibitor 2)
- SCD (stearoyl-CoA desaturase)
- IER3 (immediate early response 3)
- ARL6IP1 (ARL6 interacting reticulophagy regulator 1)
- LRRC23 (leucine rich repeat containing 23)
- ERRFI1 (ERBB receptor feedback inhibitor 1)
- RPL31 (ribosomal protein L31)
- GRB10 (growth factor receptor bound protein 10)
- HSP90AB1 (heat shock protein 90 alpha family class B member 1)
- CADM1 (cell adhesion molecule 1)
- NPM1 (nucleophosmin 1)
- RABGEF1 (RAB guanine nucleotide exchange factor 1)
- ITGA1 (integrin subunit alpha 1)
- SERPINE2 (serpin family E member 2)
- TENM4 (teneurin transmembrane protein 4)
- FOS (Fos proto-oncogene, AP-1 transcription factor subunit)
- S100A10 (S100 calcium binding protein A10)
- AHNAK (AHNAK nucleoprotein)
- SOX4 (SRY-box transcription factor 4)
- TXNIP (thioredoxin interacting protein)
- DNAH5 (dynein axonemal heavy chain 5)
- NCOA7 (nuclear receptor coactivator 7)
- CALM2 (calmodulin 2)
- TPT1 (tumor protein, translationally-controlled 1)
- OSBPL8 (oxysterol binding protein like 8)
- UGDH (UDP-glucose 6-dehydrogenase)
- ENO2 (enolase 2)
- SOD2 (superoxide dismutase 2)
- STC2 (stanniocalcin 2)
- RPS12 (ribosomal protein S12)
- SEMA4A (semaphorin 4A)
- IGFBP3 (insulin like growth factor binding protein 3)
- HLA-A (major histocompatibility complex, class I, A)
- SFRP1 (secreted frizzled related protein 1)
- FBN1 (fibrillin 1)
- SOX5 (SRY-box transcription factor 5)
- PARP14 (poly(ADP-ribose) polymerase family member 14)
- CAPZA2 (capping actin protein of muscle Z-line subunit alpha 2)
- ASH1L (ASH1 like histone lysine methyltransferase)
- GOLGB1 (golgin B1)
- RACK1 (receptor for activated C kinase 1)
- SLC5A3 (solute carrier family 5 member 3)
- FOSB (FosB proto-oncogene, AP-1 transcription factor subunit)
- MORF4L2 (mortality factor 4 like 2)
- GFPT1 (glutamine--fructose-6-phosphate transaminase 1)
- EFNA5 (ephrin A5)
- PLCB1 (phospholipase C beta 1)
- IGFBP5 (insulin like growth factor binding protein 5)
- GLUL (glutamate-ammonia ligase)
- PDIA6 (protein disulfide isomerase family A member 6)
- AHRR (aryl hydrocarbon receptor repressor)
- ZCCHC7 (zinc finger CCHC-type containing 7)
- ARIH1 (ariadne RBR E3 ubiquitin protein ligase 1)
- NUCKS1 (nuclear casein kinase and cyclin dependent kinase substrate 1)
- PJA2 (praja ring finger ubiquitin ligase 2)
- RPS3 (ribosomal protein S3)
- TPI1 (triosephosphate isomerase 1)
- PDIA4 (protein disulfide isomerase family A member 4)
- LIMCH1 (LIM and calponin homology domains 1)
- RPLP1 (ribosomal protein lateral stalk subunit P1)
- TBC1D22A (TBC1 domain family member 22A)
- MT2A (metallothionein 2A)
- CENPF (centromere protein F)
- CLIP2 (CAP-Gly domain containing linker protein 2)

Gene set: OTS514_SW 900
OTS514 perturbation in SW 900 cell line (Tahoe Therapeutics)
